# BRD-K31300534

Organism: Homo sapiens
Source: Harmonizome dataset LINCS L1000 CMAP Chemical Perturbation Consensus Signatures
Set type: small molecule perturbation
Association: gene-small molecule associations by differential expression of gene following small molecule perturbation
Measurement: gene expression by L1000 assay

Increased expression (231):
FAM50A, CD63, GALC, PROM1, NME3, RBPMS, EMID1, FAM3A, FIS1, ARHGAP21, SERPINB6, LTBP4, LMAN1L, MICAL1, STEAP1B, ITGAL, SIGIRR, PMF1, CUL9, LRCH3, PCBD1, TNIP2, PRR5, MOGS, ARL6IP4,
QPRT, TAPBPL, SMUG1, MYL6B, MTMR1, FBXL15, ECI1, AKR7A2, ACTR1A, CSNK1E, UBA7, NELFA, IL12RB2, LAGE3, SLC75A1, PPIE, TXK, PSEN2, DRAM1, CPEB1, VCX2, NACAD, SFI1, OGFOD3, IGF2BP3,
BCL7B, PTCD1, ABCA7, DRAP1, TRIOBP, DEFA6, TRMU, SLC16A8, MYG1, TEC, GBA1LP, IRGC, ABHD17A, IGF2BP2, MCM5, CST7, LHPP, SMARCD1, NT5M, SPAG7, CSTF2T, ADORA1, LPAR1, RTL8A, PTPN6,
ANGEL2, ZAP70, ALDH1A2, BCL2L10, WDR13, LYPLA2, LYRM1, LAMP2, STAT4, CTSW, BCAP31, ENTPD4, CHMP7, ADD1, SAP30BP, S100A6, BIN1, HAUS7, TUBA1A, MPST, NAP1L4, DPM3, TSSC4, SACS, TBCD,
NELFE, DRICH1, CRABP2, KCNK12, PBXIP1, ARHGEF2, GOLGA3, PARP12, MPG, AMD1, ARL2, EYA4, PICK1, GP2, NISCH, RNPS1, ZSCAN18, ACADS, FAM174C, ZSCAN2, LGALS9, VSX1, LSM7, PRKCQ, G6PD,
CSRP2, MAPK8IP1, DGCR8, SRGAP3, RPL39L, TXN2, BMS1, ABCB9, SEC24C, PGGHG, RYR1, MPHOSPH9, MIIP, GPKOW, REX1BD, NUDT18, HCFC1R1, GTPBP2, RTL8C, GNL1, ARHGEF10, BST2, TNFRSF25, CRLF2, DNAI2,
RABEP2, MPI, HS3ST3B1, NKG7, ABI3BP, GMEB2, MAST2, FXYD1, A4GALT, NUCB1, CUL7, CFAP45, BIRC7, EFCAB6, TPPP3, FLAD1, TACC3, EVA1B, PLEKHA4, ELF4, SLC48A1, CHEK2, PNKP, SYCP2, COX15,
FZD2, TULP3, SF3A2, ARMCX6, PLA2G1B, EGLN2, ERLIN1, VPS16, FANCG, TOP3A, PRDM5, ACAP1, PSMB10, TXNRD2, DNPH1, CUEDC2, CNPY3, ESRRB, SNRNP35, XAB2, FES, UBXN6, MGRN1, SFRP1, MMP27,
MDK, RBPJL, IL18R1, ARFGAP2, E4F1, PMM1, DNAI1, GYPC, CHRNA1, FBN2, P2RX1, SPSB3, TCEA2, TOMM34, HTT, APP, TUBB4A, CTDP1, PANK4, RNF125, KCNH6, BTN3A3, NUBP2, TAF15, NAT8B,
ELF2, HMG20B, LMBR1L, SLC52A1, P4HTM, CHST10

Decreased expression (227):
REEP5 POLR2K EIF3H MMADHC CNIH1 AZIN1 RPL21 ACTR2 MTDH HAL RIDA UBE2V2 UGP2 EIF2S2 PHF20L1 WAC NSA2 THBS1 FDX1 NPTN DNAJA2 ATP6V1C1 ZC3H13 PDCD6IP COX6C
LRIF1 CES1 TSPO EBAG9 MAP2K1 FERMT1 RNF103 MBD2 OLR1 MUC13 UBR5 NFYB RPS3A PAICS RPS10 ELOC NDUFV2 NR1I2 MDH2 OSTF1 PSMD14 COL10A1 UBXN2B TCP1 YBX1
BID CPD RPL15 SLC25A15 RMND5A UBE2B CGGBP1 YME1L1 TMEM70 MATR3 NDUFS1 RPS8 SDHB PUS3 EIF5 PLEKHF2 PLEK2 SMNDC1 PARVA TEAD3 EPS8L3 SCP2 TRAK1 GRP POU4F1
CALCRL POSTN SIPA1L3 ESD ACAT2 TMEM248 DEF8 NQO1 ACTA2 CEPT1 GGCX MYO1B RPS4X RPL30 CCT8 TARS1 PDIA6 RPL9 STK24 RPS14 PGK1 ZNF277 SPCS1 THBS2 INHBA
TULP4 TDRD3 PTP4A1 PSMB7 CEL CYP2C18 SF3B1 RPS6KB1 LRP5 BACE1 R3HDM1 SDHD PDLIM3 ARHGEF5 TAB2 STT3A RPS7 SDC2 S100A14 RPS24 GTF2H5 TDP2 NAPG AGPAT3 MRPL13
RPAP2 NIPBL RTCA CYRIB ANKRD36 HGD AGR2 LMO3 GLUD2 SRSF7 FTO LBH RPS29 HMGN1 SSBP1 EBNA1BP2 ELF1 ASXL2 GHITM STARD7 RPN2 ANKRD12 RPS18 ARPC5 MRPL33
RPL27 SPP1 SRP14 EIF1B BTBD8 HNMT SEC23IP SGCB PEX13 PABPC3 ATP5PD PDHB COPS8 CRISP1 ARF4 S100P ETFA IBSP SEPTIN4 ENY2 FAT4 C4BPB FOXC1 HSD17B1 E2F5
RNF39 COL11A1 ACYP2 RPL7A ODC1 DDX46 NDUFA8 ATP5PF BPNT2 GGH RCHY1 METAP2 INSIG2 NT5C3A FBXO9 MTIF2 ABCD3 BZW1 MAPK8 RAB5A MYO5A ATAD2 GLUL HNRNPC CBL
ATP6V1G1 BDH1 FAM3C SSB SCAI MRPL18 CMPK1 ATP10B SFMBT1 ATP2B2 SELENOP MBD5 RPL24 ARHGEF17 SUGCT SULF1 CRLF3 HNRNPF NUDT3 CNBP TFDP1 UNC45A SYBU PTBP3 RBM39
GABPB1 ARCN1
